Gene list: Dihydroartemisinin_SNU-423
Species: Homo sapiens
Database: Harmonizome dataset Tahoe Therapeutics Tahoe 100M Perturbation Atlas
Description: Dihydroartemisinin perturbation in SNU-423 cell line (Tahoe Therapeutics)
Set type: drug perturbation
Association: gene-drug perturbation associations by differential expression of gene following drug perturbation
Measurement: gene expression by RNA-seq

Increased expression (100):
- MYH9 (myosin heavy chain 9)
- SOD2 (superoxide dismutase 2)
- HSP90AB1 (heat shock protein 90 alpha family class B member 1)
- PABPC1 (poly(A) binding protein cytoplasmic 1)
- EEF2 (eukaryotic translation elongation factor 2)
- SPARC (secreted protein acidic and cysteine rich)
- UGCG (UDP-glucose ceramide glucosyltransferase)
- IGFN1 (immunoglobulin like and fibronectin type III domain containing 1)
- FN1 (fibronectin 1)
- VEGFA (vascular endothelial growth factor A)
- LDHA (lactate dehydrogenase A)
- PCBP2 (poly(rC) binding protein 2)
- OGA (O-GlcNAcase)
- APLP2 (amyloid beta precursor like protein 2)
- FLNA (filamin A)
- MSN (moesin)
- ARRDC3 (arrestin domain containing 3)
- RPL3 (ribosomal protein L3)
- SERPINE1 (serpin family E member 1)
- RPS4X (ribosomal protein S4 X-linked)
- TSC22D2 (TSC22 domain family member 2)
- HNRNPA1 (heterogeneous nuclear ribonucleoprotein A1)
- GOLGA4 (golgin A4)
- P4HA1 (prolyl 4-hydroxylase subunit alpha 1)
- DIAPH3 (diaphanous related formin 3)
- SPAG9 (sperm associated antigen 9)
- TOP2A (DNA topoisomerase II alpha)
- CCNL1 (cyclin L1)
- MKI67 (marker of proliferation Ki-67)
- NPM1 (nucleophosmin 1)
- FLNB (filamin B)
- CKAP5 (cytoskeleton associated protein 5)
- UBA6 (ubiquitin like modifier activating enzyme 6)
- FNDC3B (fibronectin type III domain containing 3B)
- ANLN (anillin, actin binding protein)
- OPTN (optineurin)
- TXNIP (thioredoxin interacting protein)
- TNIP1 (TNFAIP3 interacting protein 1)
- SPTBN1 (spectrin beta, non-erythrocytic 1)
- RB1CC1 (RB1 inducible coiled-coil 1)
- SFTPA2 (surfactant protein A2)
- USP9X (ubiquitin specific peptidase 9 X-linked)
- DSCAM (DS cell adhesion molecule)
- PHLDB2 (pleckstrin homology like domain family B member 2)
- PHIP (PHIP subunit of CUL4-Ring ligase complex)
- ZNF292 (zinc finger protein 292)
- MYOF (myoferlin)
- APP (amyloid beta precursor protein)
- DCBLD2 (discoidin, CUB and LCCL domain containing 2)
- RBM39 (RNA binding motif protein 39)
- CPNE1 (copine 1)
- DSTN (destrin, actin depolymerizing factor)
- HIF1A (hypoxia inducible factor 1 subunit alpha)
- HELZ (helicase with zinc finger)
- TXNRD1 (thioredoxin reductase 1)
- ADAR (adenosine deaminase RNA specific)
- TPX2 (TPX2 microtubule nucleation factor)
- CSDE1 (cold shock domain containing E1)
- HUWE1 (HECT, UBA and WWE domain containing E3 ubiquitin protein ligase 1)
- TPM3 (tropomyosin 3)
- CANX (calnexin)
- UBR2 (ubiquitin protein ligase E3 component n-recognin 2)
- RICTOR (RPTOR independent companion of MTOR complex 2)
- CEP250 (centrosomal protein 250)
- SET (SET nuclear proto-oncogene)
- SDC4 (syndecan 4)
- TENT2 (terminal nucleotidyltransferase 2)
- KIF4A (kinesin family member 4A)
- FXR1 (FMR1 autosomal homolog 1)
- CENPF (centromere protein F)
- NONO (non-POU domain containing octamer binding)
- YBX1 (Y-box binding protein 1)
- YTHDC1 (YTH N6-methyladenosine RNA binding protein C1)
- MATR3 (matrin 3)
- SRRM2 (serine/arginine repetitive matrix 2)
- WTAP (WT1 associated protein)
- ELL2 (elongation factor for RNA polymerase II 2)
- SERINC1 (serine incorporator 1)
- RTN4 (reticulon 4)
- ADAM17 (ADAM metallopeptidase domain 17)
- CTNNB1 (catenin beta 1)
- OGT (O-linked N-acetylglucosamine (GlcNAc) transferase)
- TMEM123 (transmembrane protein 123)
- KDM6A (lysine demethylase 6A)
- SRP54 (signal recognition particle 54)
- VCL (vinculin)
- SETD5 (SET domain containing 5)
- PPP6R3 (protein phosphatase 6 regulatory subunit 3)
- LAMP2 (lysosome associated membrane protein 2)
- NUCKS1 (nuclear casein kinase and cyclin dependent kinase substrate 1)
- BCLAF1 (BCL2 associated transcription factor 1)
- ESYT2 (extended synaptotagmin 2)
- POLR2A (RNA polymerase II subunit A)
- THOC2 (THO complex subunit 2)
- CNNM2 (cyclin and CBS domain divalent metal cation transport mediator 2)
- AHR (aryl hydrocarbon receptor)
- PNISR (PNN interacting serine and arginine rich protein)
- TUBB (tubulin beta class I)
- EEF1G (eukaryotic translation elongation factor 1 gamma)
- PRKDC (protein kinase, DNA-activated, catalytic subunit)

Decreased expression (100):
VIM, AKAP12, IGFBP3, GLIS3, IER3, IQCJ-SCHIP1, AGAP1, TPT1, CDH13, FRMD4A, HLA-B, ZMYND8, GRIN2A, HMGA2, KCNMA1, MAGI2, HSPA5, PAPPA, CD44, TANC2, IMMP2L, TMSB10, RAI14, EGFR, PDE10A,
ABCA1, BTG1, HSP90B1, ASPH, COL6A3, DIAPH2, TMEM132D, LOX, SLC38A1, TMSB4X, EFNA5, AFF3, NAV1, IFI16, SFRP1, IFIT3, ENO1, GBE1, CLMP, FRMPD4, ADAM12, SAMD3, VCAN, INHBA, HLA-E,
ARL4C, EXT1, UBE2E2, MARCKS, SDK1, ZBTB38, PNRC1, FTL, RRBP1, COL5A1, GPC6, MT2A, PITPNC1, DST, MACF1, MMP12, SOX5, SLC35F3, PSD3, NRN1, HLA-A, STC1, IRF2BP2, SCD, PTPRK,
CTSD, ITGA2, SIPA1L1, COL6A2, WFDC10B, ARFGAP3, FBXL7, ARHGAP22, TFPI, ZBTB20, IL1RAPL1, TNS3, BNC2, KRT19, LSAMP, MAP3K5, SCGB1D1, SMYD3, PALM2AKAP2, THBS2, IFITM3, SQSTM1, PRKG1, CASK, SUPT3H
